Organism: Homo sapiens
Source: Harmonizome dataset Carcinogenome Chemical Perturbation Carcinogenicity Signatures
Set type: small molecule perturbation
Association: gene-small molecule perturbation associations by differential expression of gene following small molecule perturbation
Measurement: gene expression by L1000 assay

Increased expression (33):
- CLPX (caseinolytic mitochondrial matrix peptidase chaperone subunit X)
- RPP38 (ribonuclease P/MRP subunit p38)
- LCN2 (lipocalin 2)
- PPARG (peroxisome proliferator activated receptor gamma)
- UBQLN2 (ubiquilin 2)
- HERC6 (HECT and RLD domain containing E3 ubiquitin protein ligase family member 6)
- MYLK (myosin light chain kinase)
- NR1H2 (nuclear receptor subfamily 1 group H member 2)
- CXCL2 (C-X-C motif chemokine ligand 2)
- PLSCR1 (phospholipid scramblase 1)
- CBR3 (carbonyl reductase 3)
- CIAO3 (cytosolic iron-sulfur assembly component 3)
- INPP4B (inositol polyphosphate-4-phosphatase type II B)
- AMDHD2 (amidohydrolase domain containing 2)
- ABCC5 (ATP binding cassette subfamily C member 5)
- NOTCH1 (notch receptor 1)
- NUDT9 (nudix hydrolase 9)
- TIAM1 (TIAM Rac1 associated GEF 1)
- HLA-DMA (major histocompatibility complex, class II, DM alpha)
- GPATCH8 (G-patch domain containing 8)
- RRAGA (Ras related GTP binding A)
- TRIM13 (tripartite motif containing 13)
- NFATC4 (nuclear factor of activated T cells 4)
- CCNH (cyclin H)
- ABHD4 (abhydrolase domain containing 4, N-acyl phospholipase B)
- SRC (SRC proto-oncogene, non-receptor tyrosine kinase)
- PSMB8 (proteasome 20S subunit beta 8)
- LHFPL6 (LHFPL tetraspan subfamily member 6)
- LPAR2 (lysophosphatidic acid receptor 2)
- CTSL (cathepsin L)
- HLA-DRA (major histocompatibility complex, class II, DR alpha)
- PLSCR3 (phospholipid scramblase 3)
- POLG2 (DNA polymerase gamma 2, accessory subunit)

Decreased expression (21):
CNDP2, TUBB6, SLC35F2, PECR, HERPUD1, CDC20, ZW10, TLR4, IARS2, ST6GALNAC2, LDHD, NRIP1, SOAT2, SNX11, IDH1, TM9SF3, PCK2, ACKR5, APBA1, CRELD2, KLRC4-KLRK1

Gene set: CRCGN010_HEPG2_24H:K14
lithocholic-acid 19.9 um perturbation at 24 h in HEPG2 (Carcinogenome)
